# CPC014 MCF7 24H-s1142-10.0

Organism: Homo sapiens
Source: Enrichr library LINCS L1000 Chem Pert
Set type: genes differentially expressed after treatment with a drug or compound
Resource: https://clue.io/

Up-regulated or higher (80):
- AASS (aminoadipate-semialdehyde synthase)
- ABAT (4-aminobutyrate aminotransferase)
- ABCA1 (ATP binding cassette subfamily A member 1)
- ABCE1 (ATP binding cassette subfamily E member 1)
- ADCY2 (adenylate cyclase 2)
- ADCYAP1 (adenylate cyclase activating polypeptide 1)
- AGPAT4 (1-acylglycerol-3-phosphate O-acyltransferase 4)
- APOE (apolipoprotein E)
- ARID4B (AT-rich interaction domain 4B)
- ARID5B (AT-rich interaction domain 5B)
- B9D2 (B9 domain containing 2)
- BNC2 (basonuclin zinc finger protein 2)
- CAPN7 (calpain 7)
- CCND2 (cyclin D2)
- CDHR1 (cadherin related family member 1)
- CFH (complement factor H)
- COL16A1 (collagen type XVI alpha 1 chain)
- CRBN (cereblon)
- CUL9 (cullin 9)
- DDX23 (DEAD-box helicase 23)
- DICER1 (dicer 1, ribonuclease III)
- DNMT1 (DNA methyltransferase 1)
- DPM2 (dolichyl-phosphate mannosyltransferase subunit 2, regulatory)
- DTL (denticleless E3 ubiquitin protein ligase adapter)
- ENSA (endosulfine alpha)
- ERGIC3 (ERGIC and golgi 3)
- ERLIN1 (ER lipid raft associated 1)
- HAX1 (HCLS1 associated protein X-1)
- HBB (hemoglobin subunit beta)
- HNRNPA3 (heterogeneous nuclear ribonucleoprotein A3)
- HOMER2 (homer scaffold protein 2)
- HSP90B1 (heat shock protein 90 beta family member 1)
- HSPA1L (heat shock protein family A (Hsp70) member 1 like)
- HUS1 (HUS1 checkpoint clamp component)
- IDH3B (isocitrate dehydrogenase (NAD(+)) 3 non-catalytic subunit beta)
- IFNGR1 (interferon gamma receptor 1)
- IGFALS (insulin like growth factor binding protein acid labile subunit)
- INHBE (inhibin subunit beta E)
- ITGA2B (integrin subunit alpha 2b)
- JPT2 (Jupiter microtubule associated homolog 2)
- JUN (Jun proto-oncogene, AP-1 transcription factor subunit)
- KCNJ12 (potassium inwardly rectifying channel subfamily J member 12)
- KIRREL1 (kirre like nephrin family adhesion molecule 1)
- KLHL21 (kelch like family member 21)
- KNL1 (kinetochore scaffold 1)
- LIMK1 (LIM domain kinase 1)
- MAP2K2 (mitogen-activated protein kinase kinase 2)
- MEIS3P1 (Meis homeobox 3 pseudogene 1)
- MTMR7 (myotubularin related protein 7)
- NBR1 (NBR1 autophagy cargo receptor)
- NCR3 (natural cytotoxicity triggering receptor 3)
- NPHP4 (nephrocystin 4)
- NREP (neuronal regeneration related protein)
- NRXN2 (neurexin 2)
- PATJ (PATJ crumbs cell polarity complex component)
- PDE4DIP (phosphodiesterase 4D interacting protein)
- PKP3 (plakophilin 3)
- PLPBP (pyridoxal phosphate binding protein)
- PNP (purine nucleoside phosphorylase)
- POU3F1 (POU class 3 homeobox 1)
- POU3F2 (POU class 3 homeobox 2)
- POU5F1B (POU class 5 homeobox 1B)
- PPFIBP2 (PPFIB scaffold protein 2)
- PPIA (peptidylprolyl isomerase A)
- PPP3CB (protein phosphatase 3 catalytic subunit beta)
- PRPF4 (pre-mRNA splicing tri-snRNP complex factor PRPF4)
- PTK2B (protein tyrosine kinase 2 beta)
- RAD50 (RAD50 double strand break repair protein)
- SFRP1 (secreted frizzled related protein 1)
- SIRT3 (sirtuin 3)
- STIMATE (STIM activating enhancer)
- SYNGR3 (synaptogyrin 3)
- TAF1A (TATA-box binding protein associated factor, RNA polymerase I subunit A)
- TANC2 (tetratricopeptide repeat, ankyrin repeat and coiled-coil containing 2)
- TBC1D1 (TBC1 domain family member 1)
- TMEM258 (transmembrane protein 258)
- UBR7 (ubiquitin protein ligase E3 component n-recognin 7)
- WWC2 (WW and C2 domain containing 2)
- ZBTB35 (zinc finger and BTB domain containing 35)
- ZC3H7B (zinc finger CCCH-type containing 7B)

Down-regulated or lower (49):
FUBP1, CARMIL1, CD7, EED, B3GAT3, EXOSC2, EHMT1, ASS1, HNRNPL, RETREG2, GPD2, CAT, AHCYL2, AP3S2, ATP6V0E1, TSPAN3, MNAT1, CCT3, FXR1, CCDC40, EVA1B, IGFBP3, GRB14, ATP9A, G3BP2,
CAPRIN1, DCP1A, ITGA7, GGA1, ST3GAL5, DNAJB6, CNOT4, ATP6V1D, AKR1C1, ADCK2, CAPNS1, STAT5B, ALG8, PSMB10, NALF2, ZSCAN12, UFM1, ASMT, CCL5, CLCN7, ATP2A3, GAR1, CCDC33, CSTF1
